Organism: Homo sapiens
Source: Harmonizome dataset LINCS L1000 CMAP Chemical Perturbation Consensus Signatures
Set type: small molecule perturbation
Association: gene-small molecule associations by differential expression of gene following small molecule perturbation
Measurement: gene expression by L1000 assay

Increased expression (231):
SLC22A17 NCF1C IL1RN RAB6B NDUFV1 BIK ZBTB48 ZNF444 CORO1B HACL2 SNPH KIF1B PARL BSCL2 AP1G2 CYFIP2 RANBP3 ARHGEF4 TOP6BL MMP1 PSMD13 BRMS1 KIAA0930 LRRC47 CDC34
DMTN NIPSNAP1 CNPPD1 TRPM4 CAMTA1 DCTN1 POLD2 PALM AMPD2 PICK1 ARFGAP2 NUDCD3 CSK APC2 MAN2B1 INTS11 VRK3 NNAT CCDC9 IRF6 RUVBL2 ADCY8 TUBB3 TCEA2 SNAP91
RALY MAD1L1 CCDC81 MFN2 FBRS RECQL5 PRAF2 LSR MYG1 MYOM1 ECSIT TBX19 CHERP CLSTN3 MAN1B1 GDAP1L1 ACTR1A CTIF OGDHL DNAJC11 RUNDC3A HTT PRKCZ PLCH2 CPSF4
DOHH BCORL1 ZBTB17 ACP2 CLEC10A CACNA2D2 GNL1 TTC39A TNFSF9 LCN2 MNMIP1 AGAP2 ATP6V0A1 IRF3 CAPN1 C1orf159 ERCC2 DNAJC1 UBXN6 LILRA3 SLC6A12 BBC3 SCGN ZDHHC18 TCL6
ATP6V0E2 RTN1 MYBL2 CEP131 PPP1R7 SIL1 KIF3C KCTD17 CLCN6 REEP2 GNAZ MYCL CPTP CD79B HIF3A TSPAN9 SIX5 GNB5 CGREF1 PWWP3A FBXO42 EEF2 MIR124-1HG DNM1 NOC2L
SLC67A1 TRIM28 CLSTN1 AARSD1 PLCG2 MVD TCTN2 HLA-A PLA2G15 MBOAT2 RETREG2 KIF5C ERCC1 ELMO3 APEH UBE4B TMEM222 COLGALT1 AFTPH DAPK3 PPIE NADK SSH3 SLC7A10 ZMIZ2
MAP2K2 SCARB1 ADCK2 PSMD2 PLBD1 PRKCSH MARCHF8 NFKBIL1 GIT1 A4GALT PIK3CB SMG5 CIRBP NUP88 BCL7A SLC12A9 ARMH3 OSGIN1 MGAT1 CIC SLC25A11 RASAL1 PCGF2 NSF TRAFD1
PKN1 RPA2 COG4 FRAT1 FGF17 KCTD2 RABGGTA TBCD CRNN DLG4 RUBCN ALOX12 CST3 EGLN2 PTCD1 SLC12A4 PELP1 PHF7 VRTN RBM42 SLC38A10 MTG1 ZNF821 TAGLN3 MMP9
RNF2 ARHGEF9 RNPEPL1 SIDT2 P3H1 DENND5A PCYT2 TNF RAD9A SARS2 CACFD1 TGM3 RIMS3 PLPPR3 SND1 CBFA2T3 B3GNT4 VARS1 DIABLO SIPA1 TMEM151B ZNF574 GHRHR PTGES2 CTSF
NUCB1 DOK2 PSMD3 OGFOD2 CYB5R3 RANGAP1

Decreased expression (282):
TSPAN3, MBTD1, ABCD2, CMKLR2, FAS, HERC2P3, SNX29P2, PUM2, NOAZFP, DEPDC1B, ZNF471, HEXA-AS1, DIS3, UBE2K, NAA35, SENP7, DYM, NEK1, TAF9, ZBTB1, CDC50A, EML4, MATR3, OGT, TNNI3K,
CEP295, DDX46, THAP9, IARS2, ID2, GABRA5, SS18, HGF, ZNF550, POLR2K, TAS2R8, SYNCRIP, SCAI, NSUN6, ECHDC1, NDUFAF7, TAF9B, CCDC82, PPP1R3A, SLC25A46, VPS13A, JAKMIP2, CREBZF, PAX4, TMOD2,
TUSC3, KPNA5, TMEM230, RPRD1A, TUBGCP5, RNASEH1, HNRNPA3P1, PAICS, GHR, PSMD7, NDUFB6, HNRNPK, COX7C, NPY2R, NUDT21, PSMD10, SSR1, AGBL3, MRPL33, DGKE, HDGFL3, MINDY3, DCHS2, PAIP1, PRKRA,
CDK2, RPS6KA6, GLIPR1, HEMK2, MINAR1, REPS1, CHMP5, COMMD10, OR2J3, SCARB2, SMC2, RPE65, XIAP, NCBP1, CDKL3, SNX7, NDUFA2, LRRTM4, SRSF1, GSTA3, MELK, RBBP7, CFAP68, LYPLA1, ARPC5,
MRPL42, RPL23AP32, PCDHGB5, SSTR1, KLHDC8A, UCK2, MMADHC, CHRNA6, NPR3, CLIC2, FEZ2, DCAF6, GOLGA6A, BPNT1, FBXO4, SRP72, ZNF81, HPGD, RGS17, CDKN2AIP, OLAH, CASP6, USP6NL, ENY2, PGK1,
CAPRIN1, MSH4, NPHP1, SREK1, KLHL4, DUSP12, PDC, PPBPP2, ATP5F1C, PDE6C, DENND4A, PSMA3, CAPN7, RYR3, DHFR, RAB9BP1, PSMD12, CFLAR, MAPKAPK5-AS1, TLL1, KLHL20, CYP2U1, TXN, AGO2, PEX13,
ANAPC10, VEZT, POLI, ZNF80, FASTKD3, EIF5, PLS3, UQCRQ, DMC1, MYH4, PSMA5, DDX3X, EXOC5, FBXO38, SMAD9, IARS1, MIEF1, CDY1, CEP152, SYNC, KCNJ10, SCIN, ZNF549, CMA1, ZNF214,
COX7B, MCTS1, PPWD1, NFYB, MTMR7, FGF20, XRCC2, ZNF484, CYP19A1, ZNF440, ZBTB35, SNRPE, HINT1, SDHB, GBE1, ATXN1, BCAP29, MRPL13, CD58, MERTK, LARGE1, TMEM14B, ZNF207, ZNF141, ANKS1B,
KIF14, DCTN4, OPRM1, TMED10, PDE12, SDHAF3, FOXD1, CCDC30, MLLT11, AP5M1, METAP2, FRMD8, CTNNAL1, H2AZ1, MECP2, SNX16, ROCK2, TUBAL3, EIF2S3, ATAD5, C6orf15, P2RY4, ASPM, ORC3, TSPAN2,
DDX5, ACOT13, TRIM23, NAALADL1, TRPC5, ADPRM, TEX12, CHRM3, TAF1B, LSM3, RAD21, USP7, MAPKAPK5, HTN3, FANCL, PDCD6IP, ZCCHC4, CYP24A1, RAB28, LPAR4, SRSF10, MSR1, ZNF41, CD34, PWAR5,
ELOC, TSPAN6, ZNF780B, ADGB, ACP1, CDKN2C, USP53, PALMD, RAP2C, ZNF674, NEK7, USH2A, EOLA1, CYP39A1, RBBP4, DCHS1, LRAT, HEATR3, MRPL19, ENSA, GRM7, DARS1, MTHFD2L, IFNA5, STAM2,
TRAF3IP3, FMR1, ATP8B4, GTF2H2B, SYNJ2, YME1L1, REV3L

Set: BRD-K10010414
